Gene set: SYK_knockdown_279_GDS3609
Species: Homo sapiens
Database: Enrichr library Kinase Perturbations from GEO
Study: GDS3609
Set type: genes differentially expressed after knockdown, knockout, mutation or overexpression of the named gene
Resource: http://www.ncbi.nlm.nih.gov/geo/

Up-regulated or higher (300):
ABCA6, ABCB6, ABCG1, ABR, ACADVL, ACOT11, ACTL6B, ACTMAP, ADA, ADAM30, ADAM8, ADCY10, ADCY2, ADD2, ADGRE3, ADRA1D, AK1, AKR7A3, AKT2, ALDH7A1, ALOX12, AMH, AMPD3, AMT, ANKRD26,
AOC3, APP, AR, ARHGAP25, ARHGAP44, ARHGEF40, ASXL1, ATP2C2, ATP6V1G2, AZGP1P1, B4GALNT1, B9D1, BAG4, BATF, BCKDK, BCL2, BIRC7, BLK, BMP10, BPIFA1, BTN3A1, BTNL8, C1R, C2orf68, C4BPA,
C5, CACNG1, CALCR, CAMK1, CCHCR1, CD300A, CDH8, CDK6, CDKN2A-AS1, CEACAM21, CEACAM7, CFAP69, CGA, CHRM5, CIB1, CIITA, CLEC4E, CLK2, COL6A1, COL6A3, COMT, CRH, CSF2, CTNNBIP1, CTSB,
CYP27B1, CYP2A7P1, CYP2C9, CYP3A4, DARS1, DBF4B, DCBLD2, DCC, DDB2, DEFA4, DES, DHPS, DIP2C, DNAJB5, DVL2, DYM, EDDM3A, EML2, ENTREP2, EOLA2-DT, EPOR, ETV1, FAM106A, FAM131A, FAM76A,
FAR2, FBXL12, FBXO7, FCAR, FKBP9, FLT1, FNTB, FZD4, GALNT14, GALR3, GANAB, GGA2, GHRH, GIMAP5, GIT2, GLCE, GNAT1, GPR176, GPR19, GRIA4, GSDMD, H4C1, HAP1, HAUS4, HBBP1,
HDAC3, HGF, HLA-A, HNMT, HOXD9, HPCAL1, HYAL1, HYMAI, IARS2, IGFLR1, IGKV1OR2-108, IL11RA, INCENP, INTS3, ITGA7, ITGB5, ITPK1, ITPR2, KCNH2, KCNJ4, KIF21B, KIFC3, KLHL28, KLHL35, KNL1,
LAT2, LILRB2, LINC00623, LINC01260, LMBR1L, LMNA, LMX1B, LOC101927770, LONP1, LRRC37A3, LSM14B, LYVE1, MAFF, MAGEA4, MAGEB3, MAN1B1, MAPK7, MEAK7, MEF2C, METTL22, MGC2889, MLIP, MMP2, MMS19, MOCS1,
MPI, MSRA, MUTYH, MYO10, MYO7A, MZT2A, NARF, NDRG2, NELFA, NENF, NLGN4Y, NLRX1, NPHP4, NR5A2, NUDCD3, NUDT7, NYNRIN, OAS2, OAZ2, OLFM1, OR7C1, OXTR, P3H1, PARP3, PARVA,
PAX2, PDE10A, PDK2, PFKP, PHF1, PHF10, PHF24, PHGDH, PIDD1, PIK3CD, PITPNC1, PLEKHB1, PLLP, PLOD3, PLPP2, PNLIPRP1, PODNL1, PPME1, PPOX, PPP2R2B, PPP5C, PRDM9, PRELP, PRKCA, PRR5L,
PTH2R, RAB11FIP3, RAB38, RAB3GAP1, RAB6B, RAD51B, RASGRP2, RELB, RFPL2, RNASE2, RNF17, RNF24, ROBO3, RRAGA, SAFB, SAP30, SDC4, SFTPB, SH3GL1, SHFL, SHMT1, SIGLEC6, SIRT3, SLC16A3, SLC34A1,
SLC37A4, SLC39A1, SLC6A3, SLCO4A1, SMYD3, SOAT2, SOD2, SOX5P1, SPAG11B, SSH3, SSTR3, SSX3, STK32B, STMN2, STMN4, STX2, STX4, TAFAZZIN, TAS2R9, TBL1X, TCEAL2, TCF3, TFDP2, TFEC, THOC6,
TIMP1, TNFRSF1A, TNFRSF4, TNFSF12, TPGS2, TPP1, TPSD1, TRIM9, TTC38, TUBAL3, TUBB7P, TUBBP5, U2AF2, UBE2I, UGT2B28, VCAN, VDR, VKORC1, VPS26C, WNT6, ZAP70, ZBBX, ZNF10, ZNF76, ZNF79

Down-regulated or lower (300):
ABCC1 ABCC2 ABLIM1 ACOX1 ACOX3 ACSF2 ACSL5 ACTL8 ADGRE2 ADGRL2 AIF1 AKAP10 AKAP17A AKAP8L ALDH5A1 AMACR AMPD1 ANKRD46 ANXA9 AOPEP AP1G1 AP1M2 APOOL APPBP2 ARHGAP26
ARHGAP32 ARHGEF10L ATF6 ATP2B2 AZGP1 B3GNT2 B4GALT4 BAIAP2 BANK1 BBLN BDKRB1 BHLHE41 BORCS6 BRD3OS BSPRY C1orf116 C1orf50 CACNA1D CAMKMT CASP4 CBX6 CD24 CDH16 CDK12 CEACAM1
CEP104 CEP295 CERNA1 CHMP1B CHPF2 CLDN18 CLIC3 CMAHP COBL COL5A2 CORO1A CREBL2 CRISP3 CSF2RB CSGALNACT1 CSRNP2 CTSS CXCL5 CYP4B1 CYP4F2 CYRIA DAPK1 DDX42 DELEC1 DLX2
DMP1 DNAI1 DNAI4 DNAJB9 DNAJC16 DSTYK DUOX1 DUSP3 DYRK1A EFCAB14 EIF2AK1 EIF2AK2 ENTPD4 EPS8L1 EPS8L2 ERBB3 ERLIN2 EZH1 FHIT FIG4 FLNB FMO4 FOXA1 FOXE1 FYB1
GABPA GADD45B GBP2 GDPD3 GLS GNAT3 GOSR1 GPBP1L1 GPR65 GPRC5A GRAMD4 GREB1L GREM1 GRHL2 GSR H2BC12 H2BC14 H4C11 HABP4 HACD2 HES2 HEXA-AS1 HLA-DRB4 HNF4G HOXA1
HPGD HRK HTT ICAM4 IDH1 IFNA2 IL1R1 IL2 IL9 IQCK ITFG1 KCNB1 KCNK1 KCNV2 KDM5A KIAA0232 KL KLK10 KLK7 KRT23 KRT4 LASP1 LATS1 LGALS3 LGSN
LHFPL2 LIN7B LITAF LOC57399 LPCAT4 MAP1LC3B MAP7 MAPKAPK5-AS1 MARCKS MBD2 MEGF8 MEIS2 MFSD6 MGAM MITF MMP7 MNDA MOSPD2 MRS2 MSMB MTUS1 MYL1 NACC2 NAGK NDUFB2-AS1
NEBL NEDD4L NEDD9 NPAS2 NR2F2 NRP2 NSUN3 OGG1 OPA3 OR7E156P OSBP PAFAH2 PBLD PBX1 PCDHA6 PDE5A PDXDC1 PEX13 PGCKA1 PITX3 PLA2G2A PNLIPRP2 PNMA1 PODXL PPP1R3D
PRDM2 PRG4 PRKAG2 PRPS1L1 PTPN11 RAB11FIP1 RAB15 RABEP1 RALGAPB RANBP9 RARRES1 RBM3 RBM47 RBM8A RC3H2 RGCC RNF39 RNFT2 RPS6KA6 S100P SAMD9 SCCPDH SCEL SEL1L3 SENP2
SERPINB13 SERPINB2 SERPINB3 SERPIND1 SH3BP4 SIPA1L1 SLC16A5 SLC29A3 SLC2A11 SLC7A1 SLITRK2 SLITRK5 SPRR1A SPRR1B SPSB1 SQSTM1 SRD5A1 ST6GAL1 ST6GALNAC5 STARD13 STAU1 STK3 STS SULT1E1 SULT2B1
TAF7 TBX1 TCN2 TENM1 TERF2IP TGM5 TIMP2 TJP1 TJP3 TLE4 TM4SF1 TMCC1 TNP2 TNS3 TOLLIP TREX1 TRIM13 TRIM16 TRIM2 TRIM31 TRIM38 TRIM62 TRIP12 TSC22D2 TTC9
TUFT1 TZMP1 UBE2Q1 UNKL VGLL1 VPS35L VPS39 VPS50 VPS53 VSIG10 WASL WDR48 WDR5B YOD1 ZBTB18 ZBTB32 ZFX ZFYVE26 ZKSCAN7 ZMAT3 ZNF214 ZNF263 ZNF407 ZNF419 ZNF750
